Gene set: CPC018 MCF7 24H-gitoxigenin-10.0
Species: Homo sapiens
Database: Enrichr library LINCS L1000 Chem Pert
Set type: genes differentially expressed after treatment with a drug or compound
Resource: https://clue.io/

Up-regulated or higher (126):
ABCE1 ABHD6 ADARB1 ADCY2 ADCYAP1 ADGRL4 AICDA AKT1 APOE AQP1 ARHGAP19 ARID5B ASAP2 ASIC2 ATP2B1 ATP2C1 ATXN10 B9D2 BBIP1 BHLHE40 BLOC1S1 BRD3OS BTF3P11 C1QA C1QB
CAPN10 CBX3 CCDC6 CCND2 CD44 CDC45 CDKN2D CEP76 CFH CRHR2 CYLD CYP2R1 CYP4A11 DDX4 DKFZP434A062 DPM2 DTL ENTREP3 EPAS1 EPS8L1 ESR1 ETS1 EXOG FBXO9 FDFT1
FOXC2 FOXM1 GAPDH GGCX GOLGA2 GRIK1 GYS1 H2BC8 HESX1 HLA-DRA HTR5A IFT81 IL21R IQGAP1 ISYNA1 ITGB5 ITPR1 JPT2 KLHL9 KLRK1 L1CAM LAMA5 LAMB4 LDAH LDB1
LMX1B MARS1 MLN NPHS1 NPR1 NR2E3 NR4A2 NRG1 NRXN2 NUMA1 OGFRL1 OPRM1 PAX4 PHKA1 PLK1 PLXNB2 PNP POLR1HASP PPIL2 PPP1R7 PRDM2 PSMA7 PTGES PTPN22 PXMP2
RAD50 SBSPON SMC1A STK38 STUM TAF1A TBC1D1 UBR7 USP14 ZNF783 ZNF787 ZNF79 ZNF839 ZNF84 ZNF93 ZNHIT1 ZNHIT2 ZNHIT3 ZNHIT6 ZP2 ZPBP ZRSR2 ZSCAN12 ZSCAN16 ZYX
ZZEF1

Down-regulated or lower (57):
ADI1 AK2 AKAP9 ANKRD2 APC2 ASGR2 ATP7A BCAP29 BMP8A BRCA2 CALR CAPRIN2 CCNB2 CD7 CEP135 CETN3 CLN5 CLTCL1 COPB2 CRB1 CRYBB1 CSGALNACT2 CYP2W1 DHRS7B DHX9
DLK2 DNAJB2 FGF18 FGF2 FGFR4 FN1 FXR1 GABPB1-IT1 GHR GORASP2 GYPA HDGFL3 HS3ST3A1 IGFBP3 IHH INPP1 LYRM1 MAPK13 MNAT1 P2RY14 PDE4DIP PGGHG RAB27A RPS6 RRS1
STAT5B STK25 SYNE2 TBP TIAM1 TOP2A WIPF2
